Organism: Homo sapiens
Source: Enrichr library Proteomics Drug Atlas 2023
Set type: proteins whose abundance changes after treatment with a compound
Resource: https://www.nature.com/articles/s41587-022-01539-0

Up-regulated or higher (147):
ADARB1, AGPAT4, AK4, ALDOC, ANGPTL4, ANLN, ARG2, AZGP1, BCAR3, CCN1, CCN2, CCNA2, CD55, CD58, CDCA3, CDCA5, CDCP1, CDPF1, CDS1, CENPO, CEP128, CIC, CKAP2, CKAP2L, CNPY3,
COL12A1, COL13A1, COL18A1, COQ5, CPA4, CSNK1A1L, DAAM1, DAPK1, DEGS1, DOP1A, DUOX1, DUSP5, ENO2, EPHA2, EPHB2, ERN1, ERRFI1, F2RL1, F3, FAM162A, FOSL2, FXN, GAS6, GCSH, GDF15,
GPRC5A, GRPEL2, HDAC5, HK2, HK3, IFRD1, IGFBP5, IREB2, IRS2, ITGA2, JAG1, KDM3A, KIAA1958, KIF18B, KLF4, KLK6, KMT2B, LAMB3, LAMC2, LOXL2, MAFF, MAP1LC3B2, MICAL2, MPHOSPH9, MPZL2,
MYADM, MYH15, NDRG1, NEBL, NFE2L1, NIBAN1, NR1D1, NR1D2, NRP1, OSBPL7, P4HA1, PCBD1, PCBD2, PCMTD2, PDCD4, PDK1, PDK3, PFKFB1, PFKFB4, PIK3C2B, PIMREG, PLAU, PLAUR, PLEKHA2, PLIN2,
PLOD2, PML, PRG4, PRKRIP1, RAET1G, RERE, RIOK3, SAMD8, SBSN, SDC4, SELENOK, SEMA7A, SERINC3, SERPINB8, SERPINE1, SGO1, SH2B2, SHANK2, SHANK3, SLC19A2, SLC1A4, SLC20A1, SLC2A1, SLC2A3, SLC7A1,
SLFN5, SMTN, SNTB1, SPRTN, SPRY4, SRF, STC2, SYNE3, TACSTD2, TGM2, THSD4, TIMM8A, TLCD3A, TMEM184A, TMEM263, TMEM87B, TNFRSF10B, TOM1L2, UPP1, ZFP36L1, ZNF264, ZNF646

Down-regulated or lower (144):
ADAT2 ADGRF1 AKT1S1 ALAS1 ALS2CL ANAPC11 ARL6IP6 ATF7IP ATMIN ATXN1L B4GALT5 BAD CCDC170 CCND1 CCNDBP1 CCNF CCNI CDC25B CDC34 CDCA7 CDK4 CDK5RAP1 CDT1 CHCHD1 CIAO3
CISD1 CLCN3 COA5 COL17A1 CYCS CYP1A1 DDX11 DEPDC7 DNAAF2 DOCK4 DPH1 ELP2 ELP3 ERVMER34-1 ETFDH FBXL6 FBXO5 FDX1 FECH FEM1A FTH1 FTL G2E3 GLUL GPBP1
HMGCR HNRNPA1 HOXA7 HYLS1 ID1 ISYNA1 IVNS1ABP KRTCAP3 LIAS LRRC45 LYSMD2 METTL17 MFF MGMT MLF1 MRFAP1 MRPL16 MRPL33 MRPS12 MRPS18A MRPS18B MRPS18C MSX1 MT2A MUTYH
NDUFA12 NDUFA2 NDUFA7 NDUFB8 NDUFS1 NDUFS4 NDUFS5 NDUFS7 NDUFS8 NDUFV1 NDUFV2 NES NPHP4 NTHL1 ODC1 ORC1 OTUD5 PDE5A PEX5 PJA2 PNKD POLD1 POLD2 POLE POLE2
POLR3F POLR3G POLR3K PPAT PRAME PRELID1 PRELID3B PRIM2 PRKCH PSRC1 RBIS RBMXL2 RGN RNF145 RPUSD1 RTEL1 RWDD2B SDE2 SDHB SGCB SGSH SLC43A2 SLC7A2 SOX4 SPOPL
TAF1B TCP11L2 TEX15 TIGD5 TMEM129 TMEM9 TRIM44 TSPYL1 TSR3 TSTD1 UQCRFS1 UROS VWA1 ZFAND5 ZIC2 ZNF580 ZNF593 ZRANB1 ZUP1

Gene list: KH7
